CRCGN015_MCF10A_48H:G07
Homo sapiens, Harmonizome dataset Carcinogenome Chemical Perturbation Carcinogenicity Signatures

2-chloroacetophenone 101.98 um perturbation at 48 h in MCF10A (Carcinogenome)

Set type: small molecule perturbation
Association: gene-small molecule perturbation associations by differential expression of gene following small molecule perturbation
Measurement: gene expression by L1000 assay

Increased expression (30):
NUCB2 ADO STAP2 WIF1 FIS1 CCDC85B CDKN2AIP NRBF2 PPP1R3D HOXA10 HAUS3 NKRF FUBP3 FBXO34 OBI1 PLEKHF2 DNAAF2 ERI2 DNTTIP2 ZNF184 ZNF267 PARG GET1 RLF CD320
UBXN2B TRAPPC11 TBK1 ARFIP1 AGA

Decreased expression (30):
VIM, ADI1, STXBP2, CIAPIN1, CDC25B, HSPB1, MT2A, GFUS, PSME2, COQ9, PRKCD, PLOD3, IDH1, ITGA5, PUF60, PSMD2, MGAT4B, ARHGAP4, NPDC1, PLEKHA1, HMG20B, MVP, ASPSCR1, ETFB, TRABD,
NUAK2, GPS1, PLK1, PAFAH1B3, SEC61A1
